Gene set: CPC011 VCAP 24H-rifaximin-10.0
Species: Homo sapiens
Database: Enrichr library LINCS L1000 Chem Pert
Set type: genes differentially expressed after treatment with a drug or compound
Resource: https://clue.io/

Up-regulated or higher (15):
ACAA2, ARPC4, CEP97, CHRNB1, CPNE6, CPS1, CPS1-IT1, CYP2A7, CYP3A7, GCAT, KRTAP2-4, PROS1, VIPAS39, ZSCAN12, ZYX

Down-regulated or lower (20):
ASPN, RELB, SLC27A3, GAPDH, ECPAS, RBKS, ZNF33B, AKT1, IGHM, ALOX5AP, GABPB1, DLGAP2, BTF3P11, LHCGR, AAK1, DNAI2, NRSN2, ARPC2, CDKN2D, L1CAM
